# HRH3

Organism: Homo sapiens
Source: Harmonizome dataset LINCS L1000 CMAP CRISPR Knockout Consensus Signatures
Set type: gene perturbation
Association: gene-gene associations by differential expression of gene A following perturbation of gene B
Measurement: gene expression by L1000 assay

histamine receptor H3. Histamine is a ubiquitous messenger molecule released from mast cells, enterochromaffin-like cells, and neurons. Its various actions are mediated by histamine receptors H1, H2, H3 and H4. This gene encodes one of the histamine receptors (H3) which belongs to the family 1 of G protein-coupled receptors. It is an integral membrane protein and can regulate neurotransmitter release. This receptor can also increase voltage-dependent calcium current in smooth muscles and innervates the blood vessels and the heart in cardiovascular system. [provided by RefSeq, Jul 2008] (NCBI Entrez Gene Database, 11255)

Increased expression (249):
DHRS2, IFI44L, CSTA, ISG15, IFI44, KRT17, IFIT1, TGFBI, OAS1, SERPINF1, MX1, AKR1C2, RPS4Y1, THBS2, MYBPC1, KYNU, CX3CR1, PERP, MAGEA3, KRT7, MX2, FN1, PLCB1, CTSH, SPATS2L,
CXCL8, CFB, TFPI, IFI27, ALOX5, S100A2, KRT14, TACSTD2, IFI6, RELB, SERPINA1, SERPINA3, TM4SF1, STEAP1, OAS2, HOPX, S100P, MS4A6A, ARPP19, IFIT3, S100A7, F3, ACTA2, DSP, PARP12,
HERC6, PIP, AQP3, NEK7, CHI3L2, C1S, DNAJB2, PDGFC, CTSK, SNAP25, AKR1C3, TRIM22, FABP7, TEX10, CCL20, CEL, HNMT, HSPA1A, SLC7A11, KRT19, GNAS, RIN2, PLBD1, NAMPT, MMP11,
MB, ASS1, CD52, HEY1, GOLT1B, CTBS, GABRP, MYO1C, MMP7, LTF, WFDC2, RSAD2, CLEC7A, ITGAV, FXYD3, CD55, SNX10, FGF13, CEMIP, RXYLT1, MAGEA12, SHTN1, RARRES1, CHIC2, AKR1C1,
SERPINB1, COMMD3, KRT23, LAMA4, COL15A1, APOD, LGALS13, C3, CFI, SPON2, COCH, NEFH, ERBB3, EGFL6, FAR2, AGT, EMP1, DDX11, LYN, SSX1, MBOAT7, SLC35E3, CXCL13, HSPB1, SLN,
COL6A3, CDKN1A, DKK1, TXLNA, PPIC, BAG2, SMPDL3A, PHF11, MME, GPRC5A, USP18, MAGEA1, LACTB2, CYP1B1, MDK, ARHGAP12, TFRC, HMGCS1, RAMP1, RGS10, IL1RN, AP1S2, AHR, SVIL, LAMA2,
TENT5A, ATF3, OSBPL8, MOXD1, PHYH, TNFAIP3, DCN, ISG20, COL5A2, LXN, PIR, NCOA3, DYNLL1, MANSC1, RTP4, RGS4, GNG10, LPAR6, TNFSF10, CTSC, MARCKSL1, MCUR1, CP, DMAC2L, EPS8,
TASP1, SV2B, DRC9, HCRTR1, LAIR1, ADAM12, GCLM, RELN, PCNA, CD164, LCN2, MOCOS, LEF1, CASP7, COQ8A, UPK1B, IRF7, XAF1, CKS2, PLXNC1, SLC35D2, TMEM45A, PLEKHA5, TRIM29, OAS3,
LY6D, TXN, TMOD1, SELL, UCP2, COX7A1, AGA, ODAM, LY86, MS4A4A, SNAI2, FABP5, CNPY3, DHDDS, KDSR, CD99, CHPT1, ROBO1, KRT5, ASPH, NXT2, RPS27L, A2M, IFI16, TMEM267,
SERPINB2, SCD5, IQGAP2, OSR2, TRIM38, TMEM165, SLC15A2, SERPINA5, TMEM185B, EGR2, SORD, ZMAT3, KLHL24, IFIH1, PAGE4, RNF13, ARPC5, RBM3, DDIT3, LYZ, CMAHP, APOC1, SLC19A2, RUNX1

Decreased expression (250):
MAP7, PRG2, CD320, FGFR3, FBXO11, BMP4, CLC, SLC3A1, XIC, LRIG1, NUDT9, CRISP3, ELANE, IGFBP2, RNASE1, BMP2, MS4A3, AUTS2, MYBL1, IRX5, SFRP1, PRTN3, CTBP2, CD40, FGFR2,
WT1, MYH10, ORC1, CXCL14, ADCY9, SYNE2, CA2, LIG1, ACSM3, NFATC3, MMRN1, TST, ARNT2, DEFA4, SLC6A8, DEFA5, ARHGEF10, MFAP5, DCXR, TECR, STUB1, DAXX, CRIP2, TNNT1, PDE2A,
KIF15, KAZN, LEFTY1, SLC75A1, KIF22, ALDOB, CEBPA, TCF21, PIN1, MUC2, UGT2B15, KRT20, GAS6, PFKM, PCK1, HNRNPA0, HYOU1, CTSG, GSTA1, IQCE, TAF15, U2AF1, EDN1, GBA3, TFF3,
EFNB2, TSC2, PLK1, RFNG, CD44, FABP1, FUT1, AREG, MTHFD1, IPO9, ID1, RAPGEF5, GPM6A, SRRM2, CALD1, CHKB, ZCCHC14, NSD2, ARMCX2, RAD51AP1, QTRT1, KIF11, PTGS2, DIAPH2, MYCN,
FOXM1, CIAO3, TMSB15A, LIN28A, ZNF395, GINS3, FXYD6, PSMC5, CEACAM8, HNRNPH3, LGALS4, RRS1, AZU1, TMEM106C, PSMC3, CCDC47, SLIT2, PNMA8A, FBXO5, CARHSP1, PTCH1, BMX, HOXC6, KIFC1, AOC1,
CDH16, WASF1, CYFIP2, GLB1L2, BAMBI, CYP26A1, PDXDC1, PRRC2A, HNRNPA3, DSG3, NTS, H1-0, ACTN1, UNC13B, POU5F1P3, THOC6, GSTM3, CA12, TXNIP, ISYNA1, PRPF8, EPHX2, ATRX, FOLR1, NRGN,
ADGRF5, SHMT1, ALDH6A1, HIP1, ELAC2, BCAT2, ZDHHC11, CDT1, TCF7L1, CDHR5, CELSR2, PHLPP2, CACNA2D2, FN3KRP, BMP6, BCL11A, SLCO4A1, MUC6, PXDN, PAFAH1B3, CDV3, ANXA6, GSE1, CCP110, SPC25,
CDH17, POLD2, PLXNB1, HMGCS2, KCNK5, HNRNPAB, FZD5, GTSE1, MYBL2, RNASE2, RAC3, PSMB6, TIMM22, XK, MSL1, SLC17A3, NXN, SLC7A8, NME3, AKR7A3, PWP2, KCNH2, COL8A1, FABP6, HK1,
SPAG5, DLST, CELSR1, CDC25A, PTGER4, HELLS, LRRC19, PID1, ADGRA3, GPD1L, PRODH, FUS, ALDH2, ARG2, C7, MPO, FASN, EFHD1, REG3A, APLP1, ESPL1, ANKS1A, LMNB2, PDE9A, TARDBP,
CRELD2, JAG2, LMNB1, GSTP1, CA9, NXF3, CEACAM6, COL4A3, LTBP4, ZFP36L2, CSGALNACT1, DNAJC7, BCOR, HDC, CLIC3, BGN, PRMT2, PMVK, SIRT3, AURKB, NDRG1, YKT6, ALPL, CDC7, ETS2

Link: https://ncbi.nlm.nih.gov/gene/11255
